Organism: Homo sapiens
Source: BioGRID ORCS
Library: Human CRISPR Library v.1.1 (CRISPRn, knockout, Cas9)
Format: Pool, negative selection
Genes scored: 17995
Analysis: BAGEL
Hit criterion: Score.1 (Bayes Factor) > 0.0
Study: Behan FM (2019), PMID 30971826

Hits (1481):
RPL37A, RPL34, RPL32, RPL31, RPL30, RPL29, RPL26, RPL18A, RPL17, RPL15, RPL13, RPL12, RGPD6, RCC1, RAN, RACGAP1, PUF60, PSMD11, PSMB6, PSMB3, PSMA6, PSMA3, PRPF38A, PRPF19, PPWD1,
PPIL2, POLR2B, POLR2A, PLK1, PHF5A, PFDN6, PCNA, NSL1, NSF, NPIPA5, NOP58, SNU13, NAA38, MFAP1, LSM3, LSM2, LRR1, LCE1E, IMP3, IARS1, HMGCS1, H2BC7, GTPBP4, GPN2, FAU,
FAM86B1, ERH, DHDDS, DARS1, CSE1L, CPSF3, CLP1, CKAP5, CDK1, CDC27, CCT3, BCL2L2-PABPN1, BANF1, AURKB, ANAPC10, ALG1L1P, ABCE1, UXT, UBL5, POLR1F, TUBB, TOP2A, SRP54, SPC24, SNRPG,
SNRPF, SNRPE, SNRPD3, SNRPD1, SMU1, SBDS, SARS1, RRM1, RPS7, RPS29, RPS28, RPS23, RPS20, RPS19, RPS18, RPS15A, RPS15, RPS14, RPS12, RPL5, RPL38, POLR3B, RPL11, ESPL1, XRCC6,
PHB2, BIRC5, NAPG, YARS1, ORC6, HSPA9, SART3, HNRNPK, EIF3B, SF3A3, MYO15A, VPS25, ALG2, TRAPPC3, RPA3, EFTUD2, MAD2L1, ARIH1, PPP1R12A, SPC25, RPL36, RPA1, NARS1, SRSF2, RPL23,
SF3B5, KIF11, GINS4, PMF1, LTO1, MAK16, THOC2, EIF4A3, CCT8, PKMYT1, PSMA1, POLD1, PSMC3, DAD1, H2BC9, XAB2, RPL3, CENPM, TCP1, RPS4X, PAFAH1B1, ALYREF, POLR2F, PRELID3B, RPL6,
RPS11, UBR4, UBA52, RHEB, LAS1L, SPOUT1, RPL19, SEH1L, KIF23, RPL27A, NUTF2, ERCC3, PSMB4, UBE2I, SF3B6, HEATR1, UPF2, CDC16, KIF18A, RPL8, WDR33, DDX56, TRIM37, CDT1, PRPF31,
PRELID1, SRP19, ANAPC1, LSM7, NAA50, ATP6V0C, RPL7, CIAO3, SF3B3, H3C13, RUVBL2, PHB1, RPS21, TRAPPC8, WDR75, RPL24, WDR43, PSMC2, RPLP1, TTC27, HNRNPL, COPB2, GTF2E2, DKC1, NOP56,
RGPD2, SMC4, TSLIG1, SOD1, EEF1A1, MYC, SRBD1, PMPCB, EIF1, SKIC8, PAK1IP1, ERVW-1, ABCB7, ACTR2, TOP3A, RANGAP1, POLR2C, EIF3A, DNM2, TRNT1, SKP1, DBR1, DTL, BIRC6, RSL24D1,
TYMS, EIF1AX, EDF1, NEDD8, PRAMEF6, MED6, HSPE1, RPS8, SNRPA1, LARS1, CDIPT, DYNLRB1, VCP, PSMB2, ACTL6A, YJU2, POP5, NRF1, CDC45, CCNK, SCFD1, MIS12, RPA2, SEC61A1, H2AC14,
LSM5, TBC1D3F, DYNC1I2, HAUS3, CDC7, ZNF705D, RACK1, RPLP2, ATP6V0D1, LSM4, PHAX, SF1, CSNK2B, NAT10, NIFK, PCBP1, SMG6, DDOST, ECD, UTP15, PPP1R10, PSMB5, KRTAP5-10, PRPF40A, MCM3AP,
UBTF, SRSF7, TRMT112, POLR3F, FIP1L1, RBMX, TSR2, NIP7, RPAP1, H2BC3, NOP16, TBCB, DIMT1, LONP1, CCT6A, NCAPG, GINS2, RPP38, PSMC4, TRAPPC1, YPEL5, UTP20, PPP2CA, RPS24, PPAN,
AFG3L2, SYMPK, U2AF2, COPS5, CCNA2, RBBP4, RPS16, EFL1, UPF1, POLR2G, SRSF3, COPB1, ACTR10, SNRNP200, RPS27A, PSMB1, UTP4, NUS1, POLR3K, DDX54, TSR1, RBM25, DDX49, RBMXL1, SEC13,
NUP88, UTP6, SKA1, PSMD12, LUC7L3, INTS9, GGPS1, CDC37, RPS3, SPDL1, UBA6, EXOSC6, NCBP1, DUT, VPS28, ATP6V1C1, AARS1, PTPN11, NEDD1, PLK4, CTDP1, POLA2, DHFR, GPN1, GTF2B,
RPF2, NUF2, DHX9, PRMT1, SACM1L, PSMD6, INTS11, ELOB, IGBP1, SNRNP25, SUPT16H, CRNKL1, USP39, RRM2, ANAPC4, GNL3, PRC1, CTR9, RPL10A, TUBA1C, MED4, IPO13, NPLOC4, CHCHD4, SNUPN,
WEE1, RBM17, RPL7A, CENPC, FUBP1, AQR, H2BC15, XRCC5, PSMG4, RPL21, HMGCR, SRSF1, TPX2, EIF2B4, TARDBP, CHMP2A, ANKLE2, RRP1, POLR2H, MED20, GMPPB, PRPF38B, RPP21, WDR18, MDN1,
LYRM4, POLR3A, OGT, USP5, GTF2E1, HJURP, RBX1, CHMP6, DTYMK, DDX39B, CAPZB, RBBP5, UTP18, TBCA, WDHD1, ARPC4, NVL, PSMB7, RRN3, PDPK1, TPT1, SSU72, GINS1, EIF3D, USP17L5,
NSA2, EGFR, RAB18, CSTF3, NUDT21, CDC23, NAPA, TERF1, POLR2D, GRB2, DDX10, PWP2, PPP1R8, CHEK1, TOPBP1, YKT6, ISCU, CDC123, RHOQ, QARS1, CENPN, SNRPD2, COPA, TUT1, TXNL4A,
PRIM1, RPL14, PPP2R1A, PSMA2, UROD, URI1, RPS9, RPL18, PSMA5, PPP1CB, POLR3C, POLR1C, CCT2, BCL2L1, CENPK, SON, NAA15, ZBTB35, SNRPB, TRAPPC11, TRAPPC2, MAT2A, DHX36, GOSR2, KARS1,
EIF2S3, SGO1, ELOC, RBBP6, FARSB, EIF3I, TONSL, CCNH, RABGGTB, SUPT5H, TUBA1B, RUVBL1, PSMA7, TSG101, ZPR1, PDRG1, ALG11, RAC1, PSMC6, CLTC, ATR, NPAT, KRR1, SFPQ, RPL36A,
MCM2, VARS1, DPH3, RAB1A, MPHOSPH10, POLR2L, SDAD1, METTL16, CIAO2B, EIF3F, EEF2, CLNS1A, PLRG1, BCAS2, DONSON, HYPK, RPS5, CCND1, MRGBP, CDC42, CDK9, ATP6V1A, KIN, RPS2, DPY30,
DDX47, MED27, CDK11A, TANGO6, CFAP298, PTPN23, IRF2, VIRMA, COPS2, DDB1, MCM6, EWSR1, PWP1, RNMT, CENPW, EIF2B2, MMGT1, RBM14, SSRP1, RINT1, NCBP2, POP4, UFD1, FARSA, KAT8,
H2BC4, CSNK1A1, KPNB1, WDR82, XRN2, PRPF8, RFC5, RCL1, RPL4, POLE2, MED31, ABT1, CWC22, SMC1A, SNRNP27, MARS1, CMPK1, CINP, ALG1, CDK6, POLR2E, PRPF4, MAEA, MYBL2, RAD51,
TUBGCP4, DHX15, CDC5L, MASTL, BUD23, NUBP1, TIMM13, CRCP, CNOT3, VMP1, NRBP1, INTS4, EPRS1, TMA7, RTF2, KANSL2, MZT1, SAE1, DDX11, DHX33, CPSF2, FNTA, PMF1-BGLAP, RBM28, YBX1,
POLE, EIF3CL, PGGT1B, EIF2B5, TICRR, FCGR1BP, RAD17, SS18L2, PSMD3, DMAP1, PFDN2, COPS8, ACTR8, MAX, BUD31, PPP1R11, STX18, ACTB, U2AF1, ARCN1, FBXO5, UBA5, MTOR, ATRIP, GOLGA6A,
PSMD14, THOC1, RPS13, NCAPG2, ELL, SMNDC1, POLD2, RBM22, SUPT6H, ATP6V1D, MTREX, RIOK2, TPR, RFC3, TRIM49D1, SEC61G, PPP1R7, ALDOA, SF3A1, SIN3A, RPL35, DDX20, UBB, CENPA, TRIAP1,
EIF5A, ACTR6, SNF8, DCTN5, RAE1, GSPT1, RPL13A, ARL2, GOLT1B, ACIN1, DHX16, HAUS1, CDK7, MEPCE, HARS1, DHX8, H2BC11, CRKL, DHX37, ASH2L, IPO11, ZNHIT2, SMC2, SDE2, NOPCHAP1,
SNRNP35, SMC5, RPS6, POLR2I, PDCD7, NOC4L, PDCD11, PCBP2, ANAPC2, UTP25, RTEL1, COPZ1, MCM5, ILF3, FCF1, ATP6V1E1, TRAPPC13, ATP6V1F, TFDP1, NOL10, RPP14, MED11, CDC26, TUBG1, HAUS5,
CARS1, WDR3, UBIAD1, CDC20, EXOSC3, NLE1, RSL1D1, RPL23A, MED30, METTL14, POP1, DEFB103B, WBP11, INCENP, NOL9, PYROXD1, RRP15, UBE2C, LIN9, TBCD, FBL, TIMM23, CHAF1A, WTAP, WDR46,
LLPH, ARF1, SKA2, ERCC2, TOP1, HUS1, KRTAP5-6, EIF3C, NMD3, PSMD4, SNAPC3, DDX51, COPG1, HDAC3, H2AC17, GTF2H2C, ELP3, GPX4, SNRNP70, TNPO1, CCT7, GPS1, POP7, MED22, UFC1,
DDX18, RPL7L1, SRP68, PCID2, BNIP1, POLR2K, RASA4, PFDN1, RFC4, WDR77, NUP205, INTS3, KRTAP4-11, SRP72, RPL35A, AAMP, U2SURP, SNAPC1, RPLP0, KRTAP5-11, INO80, DHFR2, RPL28, PAM16, MED12,
SNW1, TARS1, STRAP, CFL1, IMP4, ARF6, PPP4C, GUK1, HAUS7, SF3A2, RBM48, GNL2, RRP9, URB1, SAP18, HCFC1, SNAPC4, EIF2B3, KANSL3, ISG20L2, HNRNPC, ABCF1, COPE, RAD21, PSMG3,
BUB3, RRP12, HSP90B1, TTC1, PSMD1, PRMT5, H2BC13, GARS1, ELAC2, NUP133, SRSF11, UBE2M, TXNL4B, MCRS1, HINFP, EXOSC2, YAE1, GRPEL1, POLA1, CPSF1, NRDE2, ELP1, NCAPH2, POTEJ, COPS4,
UBA2, PNPT1, TRAPPC5, TXN, AP3B1, TNPO3, RPF1, HAUS6, ZNG1A, LAMTOR3, RAD1, EIF5AL1, POLR3H, FBLIM1, MFN2, RPL27, BYSL, LSM11, NDC80, GTF3C2, NCAPD3, UPK3BL1, CHMP4B, ETF1, RPP40,
RBM19, PSMA4, NOC2L, KCMF1, UBE2N, ARGLU1, ATP6V1G1, TRRAP, PMPCA, CTCF, NDUFB3, RRS1, NOL6, MED14, MTBP, USP7, GPKOW, RAB1B, UBE2L3, NAA10, PPIL1, RBM8A, EXOSC7, PNO1, EFR3A,
TOMM22, SAP30BP, WDR25, FDX2, PCF11, UBA1, DBF4, ZNF407, WDR5, GEMIN5, SLU7, IPO7, TPRKB, RIOK1, EIF2S1, TBL3, INTS2, GBF1, ZNF207, NUFIP1, MCM3, TINF2, ENY2, LARP4, SRSF10,
ZNF335, THOC7, SRPRA, POLR3E, MCM4, PRPF6, CAPRIN1, RPL22, IKBKG, RNGTT, POLR1B, DNTTIP2, TIMELESS, CACTIN, H3C14, SPCS3, LIN52, KLF5, NELFB, WDR12, NOL7, BOP1, NAA20, OIP5, NGDN,
SF3B2, TMEM258, COX17, BRD4, RPAP3, BRF1, TOMM40, RBM39, POLR1E, TUBGCP3, YIPF5, CCT5, H2AC6, PGAM4, BCCIP, SLBP, NAA25, ESS2, DYNC1H1, PPP1R2, GGTLC2, THOC5, ORC1, LCE1A, NACA,
THOC3, USP36, H2BC21, BRF2, ELP4, AKTIP, MRPS14, VPS18, SUDS3, RAMAC, GTF2A2, ANAPC5, NUP214, MRPL45, EIF6, MOCS3, SRSF6, NKAP, VPS16, SCAP, KCNJ12, LCN8, CEBPZ, VHL, EEF1B2,
TUBGCP2, USP10, SNRPB2, DSN1, DNAJC17, TGFBRAP1, MVK, ARF4, ATL2, NUP85, CHERP, CMC1, MRTO4, SRP9, RFT1, KMT5B, NRBF2, TAF6, EIF2S2, MED28, ISY1, INTS8, SNAPC2, RPAIN, BUB1B,
GNL3L, URM1, DCTN6, EIF3J, ATP1A1, KRTAP5-1, CDC73, PDCD6, ELP5, SRRM1, RRP36, NPM1, EIF3E, MED17, DNAJA3, SSB, WDR36, DYNLL1, STAMBP, USP8, ANLN, SF3B4, MYBBP1A, UBAP1, PPAN-P2RY11,
TMEM183A, TAF1, EIF3G, C19orf25, UQCRH, FAM133B, NHP2, NDE1, EXOSC9, PPA1, DCTN4, RPTOR, NUP43, COG3, ECT2, NUP93, PSMD2, AKIRIN2, TUBGCP5, WDR70, CDCA8, TMA16, ZWINT, TRNAU1AP, TEAD1,
SUGT1, FKBP1A, ACTR1A, BUB1, MAD2L1BP, STN1, HAUS8, DPAGT1, UBE2S, PPIL4, ARPC1A, CTNNBL1, DDX5, KIF4A, GTF3C1, ATP6V1B2, ZNG1C, WARS1, TRIP13, ORC4, RBM41, UTP23, KIF20A, CPSF6, XPO5,
MT1E, EXOSC8, RMP64, POTEI, GRWD1, HNRNPM, HSBP1, ABI1, ATP5MG, PISD, MIS18A, GABPA, RRP7A, PAF1, UFM1, RBSN, ATP6AP2, OPA1, YIPF3, SRFBP1, CAB39, IFITM3, EXOSC4, TRIM28, PRCC,
HAUS4, NOM1, TP53RK, MRPL34, PGAM1, ARPC2, GPR61, NCKAP1, BRIX1, ATP5PO, CENPE, RNF103-CHMP3, SPTLC1, SMC6, H2BC6, MED21, KDM2A, LCE2A, UBE2D3, KRTAP9-4, FCGR1A, MAP1LC3B, THRAP3, EIF4E, DNAJC8,
FASN, PSMC1, ATP6V0B, PAIP1, PSMD13, NOL8, TEX10, PPP6R3, BET1, PRPF39, NOTCH2NLA, EIF1AD, KRT86, NUP54, H2BC8, ALG14, LARP1B, SMC3, IQCB1, IGF1R, KDF1, SRCAP, MTRR, MLST8, MAD2L2,
RAD54B, TFIP11, SOS1, UCHL5, YTHDC1, RIPK4, GFER, RNF20, FMC1-LUC7L2, CNOT7, EIF5B, DDX27, RPN1, ANAPC11, ATXN10, SASS6, IDI1, LAMTOR2, LTV1, MYH9, PIP5K1A, HEPN1, GAK, CTU2, TAF1B,
GET3, IK, PDZD9, GET1, DCTN3, UBA3, POLD3, CD3D, CFAP20, SPDYE1, HSPA8, LSM10, RAB6A, UPF3B, H2BC18, EXTL3, ZNF705G, NOP14, MLX, LCE2D, MRPS18A, MRPS35, SLC30A7, GTF2H5, RPN2,
SNAPC5, GEMIN8, SDHC, MPHOSPH8, AURKA, ARHGEF7, CHAF1B, FAM32A, SART1, TRAPPC2L, RBM42, RNF123, YEATS4, ILF2, SLC39A7, KNL1, TIMCC, RNF113A, PPP4R2, C12orf75, SRP14, DDX6, PCYOX1, POMP, TTK,
FGFR1OP2, AGAP6, PABPN1, NEURL4, SMG7, NOB1, GEMIN4, MRPL27, FSAF1, RMI1, CRCT1, GTF2F2, BMS1, CDH17, WBP1, ZMAT5, ACACA, VDAC1, GTF2IRD2, ELP6, NUP160, FOSL1, PPP1CA, HSPD1, RPE,
RRAGA, CDC6, THAP5, NOL11, AP2M1, PNISR, NDUFAB1, MED26, SLC35B1, DNAJC9, AP1S2, RPRD1B, ODR4, COX19, MT1B, POLR1H, POLR1A, DAP3, UBE2H, KAT7, PARL, BCLAF1, MOB4, GABPB1, DCTN2,
FAM91A1, MEIG1, PELP1, SMG5, KRTAP5-8, AP2S1, CHORDC1, HMGA1, DDX46, TECPR1, PES1, KRT8, NSRP1, GTF2A1L, CCDC59, ACLY, KLRC2, VPS37A, GPN3, CSTF1, SLC25A33, ERCC6L, H3C11, ATP6V1H, CHD8,
ZNF492, PKM, RNPC3, LGI1, PA2G4, XCL1, GEMIN7, DDX41, CCAR1, CPSF4, NCAPD2, SCGB1C1, BDP1, PREB, CDCA5, EIF3M, ZBTB11, TIMM44, DDX52, PPP1R14B, UFL1, XPO1, MTPAP, HUWE1, ABCD3,
INTS13, NBAS, NCAPH, ZBED11, TPI1, MMS22L, SETD1A, NELFA, H3-4, CEP44, MRPL17, HNRNPU, EXOSC5, CLASRP, MED8, MED29, FABP2, SKA3, POLRMT, UBE2D4, SNRPA, ANKMY2, ZNF830, PRPF3, KIF14,
NDUFAF4, MTAP, WDR1, C2orf76, GTSE1, KRTAP4-2, RNF168, GAR1, TIPIN, RAB5C, AIFM1, RAP1B, FBXW11, TCOF1, PCM1, CLSPN, PTPA, SNRNP40, SERAC1, MAP3K7, NUDT4, RELA, TCP11X2, RAB34, TIMM9,
EBNA1BP2, BTAF1, DDX43, TIMM10, AK2, TMEM165, BUD13, GTF3C3, WDR74, RNF8, PFDN5, EIF1AY, RPSA, TBC1D20, AHCTF1, PRG4, TMEM167A, CXCL2, SSBP3, KIAA0232, BRD1, MRPL48, DHX38, AATF, LCE5A,
MSH2, STT3A, GFM1, SYNPO2L, CCNC, DNAAF10, PAPOLA, ALKBH3, ZNF443, DNLZ, SURF6, EEF1AKMT2, C17orf58, C5orf15, AKT1, PRPF18, TTI2, NOP53, CEP192, ATP6V0E1, TAF10, INTS7, DRD5, NELFE, RAD9A,
ALX3, NPHP3, NUDC, RARS1, AIRIM, EAF1, TLN1, SARNP, METTL5, ESF1, AFG2B, ATP2A2, H2AZ1, IL6ST, VPS35, ATP5F1D, OTOP1, USE1, AUP1, GGTLC1, WDR7, PPP2R5E, CCNB1, ATP5F1A, EGR2,
YRDC, MAP6D1, NUP62, CLEC9A, PAXBP1, CTAG1B, LSM6, CAMSAP2, TACC3, PGBD3, C6orf163, ZNF578, AZGP1, EIF5, RAB15, ACER1, FAAH, COMMD4, ACSL3, CSNK2A3, RFC2, HSPA5, PSMD7, OCM2, ATP7A,
IL3, ASIC1, ABRAXAS1, HYOU1, PELO, CSNK2A1

Screen: Cell-essential genes in SCC-4
Genes with a Scaled Bayesian Factor (BF) greater than 0 were identified as fitness genes (hits) for this cell line in this CRISPR screen. The modified BAGEL analysis computed gene-level BFs by the sgRNAs by averaging them instead of summing them. A 5% FDR threshold was used.
Cells: SCC-4 (Tongue Cancer Cell Line)
Setup: Timecourse, 14 Days
Phenotype: cell proliferation
